Organism: Homo sapiens
Source: Harmonizome dataset LINCS L1000 CMAP Signatures of Differentially Expressed Genes for Small Molecules
Set type: small molecule perturbation
Association: gene-small molecule associations by differential expression of gene following small molecule perturbation
Measurement: gene expression by L1000 assay

Increased expression (36):
EFEMP1 ACKR3 MYC EIF1 SGK1 FERMT2 MFAP5 KCTD12 FHL1 HSPA1A FCGR1BP MT1E BTG3 GADD45B MT1F NR3C1 CHIC2 CTSS FHL2 CCDC86 SFRP1 CCNA1 KLF6 CAV1 CHI3L1
CPE CITED2 SULF1 1060P11.3 IGFBP7 MYO1B JUN CKB PCP4 ANOS1 GAS6

Decreased expression (31):
GDF15 DUSP4 BAMBI AKR1C3 COPS7A WASHC4 CLCN3 ABCC3 TRIB2 PHLDA1 MARCKSL1 TRIM38 AKR1C1 LEF1 TUBB2A AKAP7 CXCL5 IER3 TNFAIP6 IKZF1 DDIT4 MLEC PSIP1 ERBB3 AKR1C2
NQO1 PIR PRKAR2B TSPAN8 DUSP6 TIPARP

Set: BRD-K79131256_-666_A375_6.0_h_10.0_um
